# SUCNR1

Organism: Homo sapiens
Source: Harmonizome dataset LINCS L1000 CMAP CRISPR Knockout Consensus Signatures
Set type: gene perturbation
Association: gene-gene associations by differential expression of gene A following perturbation of gene B
Measurement: gene expression by L1000 assay

succinate receptor 1 (NCBI Entrez Gene Database, 56670)

Increased expression (250):
STK10, SNAP25, ADI1, AQP3, TARP, DPYD, REEP1, BCHE, NELL2, F12, BEX3, CXCL14, CCL5, ANXA6, ROBO1, PCSK1N, PCSK1, DEGS1, NR2F1, CD8A, TAC1, CTSW, TMEM45A, PRUNE2, LTBP1,
RAPSN, COL4A5, GALNT6, MOXD1, GGH, ADD3, DYRK3, DIPK1A, SLC5A6, CD300A, SLC26A2, PRKCA, NKG7, CX3CR1, LGALS13, LGALS1, CRABP2, PRR7, FNBP1, MELK, ASCL1, FAM120A, ARID4A, KIT, PBX3,
OLFM1, HAL, NUSAP1, BCL11B, FRZB, PIP4K2A, ABHD6, DCUN1D4, NR2F2, TYRP1, PRDX2, COG2, TMEM38B, RXRA, FAM162A, TMT1A, CHST12, ITGA4, SYT1, NRGN, FABP1, DES, CHP1, SCG5, PRKCQ,
VPS13A, GNAQ, THAP12, PAK1, PDLIM3, STEAP1, MYL1, PPP2R2B, PPBP, HMGN4, GLTP, GALNT11, PCP4, SPATS2, MFAP4, BATF3, TDO2, PHTF2, GOLGA8H, PRR5L, PNMA2, PRF1, VIM, PLAT, ISL1,
F2R, CXCR4, NIBAN1, CARD8, RTN2, PENK, FGL2, PRKAR1A, GCH1, PRKACB, CD96, HOXA11, ALG8, FKTN, CPVL, TPI1, CLNS1A, SLIT2, CYCS, THBS1, IL1RAP, NVL, LGR5, TGFBR3, ASS1,
SPOCK2, PJA2, DMD, ABCB1, GZMH, SMTN, PITPNC1, DGKZ, SPG11, GUK1, EXTL2, QPRT, PEG3, OSBPL8, RGS4, CTSK, ACAT2, MEIS1, MLEC, CD164, PCOLCE2, HOPX, CHEK2, ECHDC2, NEFH,
CHN2, TPH1, ZBTB20, LGALS3BP, NKX2-2, IDH1, PLN, HMGN5, XPO7, HPD, PTPRN2, BRD3, ALDH9A1, P4HA1, SORD, BPHL, RPS6KA5, SV2C, FCN1, ALDH3B2, C1orf56, PTTG1, LTF, TRIM14, GPM6A,
HPCAL1, IL27RA, CBR3, NREP, MAT2B, MTTP, PAH, BBOX1, ATP2B4, POGLUT1, RET, ATP5MC2, LCP2, UNG, MANSC1, PTCH1, TIMM22, SSBP3, ADAM8, HIGD2A, CYP3A4, MXI1, ABCG2, XPOT, NDUFA3,
GNAS, GSTA4, CD99, UGT2B28, BIRC5, KLRD1, LONP2, CLGN, CALD1, RGS1, BTN3A3, PGAM1, BIN2, VDAC3, MYO1F, KCNE4, ADGRE1, ATXN1, NDUFC1, DKK1, MEN1, CHRNA3, TBXA2R, CXCL12, GAS2,
CCNF, IL11RA, ERG28, ANP32E, TOR1AIP1, ASAP1, ZNF331, ENO2, CST7, SELPLG, FABP7, TNIK, CASP1, DOCK10, DHCR7, ZNF652, CCNG1, FADS1, JAM3, TNFSF13B, PCYOX1L, MYLK, DCXR, NHS, CGA

Decreased expression (249):
TFPI2, MET, ALDH1A1, GJA1, AREG, INHBB, KRT19, AMIGO2, H1-2, NNMT, MALL, NFKBIE, PLAAT3, ID1, AKR1C3, EGR1, ASPH, CEACAM6, ADIRF, BIK, KRT8, FZD5, KRT18, TPD52L1, VWF,
RGS13, QPCT, FUCA1, AQP1, KIF2C, BHLHE41, H2AC6, EFNA1, TM4SF1, ANXA3, GRB7, GPRC5B, RGCC, HSPA1A, DHDDS, GCNT3, GAPDH, PFKFB3, DPYSL3, CXCL8, VAMP8, AMOTL2, CAV2, JUP, AKR1C1,
RNASE1, EZR, GPX1, TGFBI, GSTP1, NEAT1, LHFPL2, TCF4, BIRC3, KRT7, CYP4B1, STK39, G0S2, ASNS, CXCL9, AKR1C2, POU2AF1, DEPP1, TUBB2A, PLAU, PROM1, IL1R1, CCL8, FN1, EPS8,
KAZN, MEF2C, ADIPOQ, P3H2, F13A1, STC2, PYGB, CCN2, MTUS1, CXCL11, IDO1, C1QB, RIN2, SULT1C2, CXCL10, ISG20, CRYAB, RND3, DEFB1, COL15A1, SGK1, CTSH, SLC6A8, XIC, PLPP3,
CD163, NID2, BLNK, IRS1, EPHA2, SIK1, EPS8L2, BTG2, CYB5R2, TSC22D1, DTX4, TPSAB1, FGD6, TMPRSS2, ST18, RBM47, CSGALNACT1, MT1X, FXYD2, DDX42, CD38, ZNF589, NUP58, ATP9A, PCDH9,
TMBIM1, INAVA, TALDO1, CXCL1, EREG, DSE, COL5A2, CD55, LY96, AKR1B1, ALDH2, ADM, GPRC5A, TIPARP, ANXA1, RPS6KA2, MAOA, SOD2, COL11A1, SPATS2L, MAP7, MRPS16, EIF5, CD151, PRSS8,
MAP4K4, POLR2D, PLIN1, IGSF3, SCNN1A, NUPR1, DHRS3, YAP1, EMP1, HMOX1, TXNDC9, GPNMB, CLDN1, DOCK9, GSN, PDK4, TNFAIP1, IRAG2, PFN2, SPINT1, CAMK2N1, TMEM243, HOXD1, TCL1A, HTATIP2,
TTC39A, CX3CL1, VTCN1, PMEPA1, DDIT3, VSIG4, PPP1R15A, MIOS, FOXO1, NMU, S100A10, F2RL1, CADM1, TNFSF10, SLC38A1, HSPH1, CD200, ADCY1, HSPA6, CD40, YTHDF1, CST1, GLUL, BICC1, ANXA4,
DEPTOR, BTG1, SLCO4A1, SLC31A2, ZBED2, SAT1, GALC, PANK2, CPM, GNA11, LIF, NXN, ALOX5, SNX10, CD209, ANOS1, RIPK2, BTG3, C1QA, MYRF, PLS3, TFAP2C, LAMC2, CD34, KANK1,
CXCL5, CYBB, CITED2, STX7, LEFTY1, PFDN4, C1GALT1, PNPLA2, CA2, MX1, PDAP1, ID3, MS4A4A, TACSTD2, CNKSR1, TNFAIP2, GPC4, HLA-DQA1, TUFT1, NEU1, ITIH5, BLTP2, PSAP, PON2

Link: https://ncbi.nlm.nih.gov/gene/56670
